# CPC002 HCC515 24H-cymarin-10.0

Organism: Homo sapiens
Source: Enrichr library LINCS L1000 Chem Pert
Set type: genes differentially expressed after treatment with a drug or compound
Resource: https://clue.io/

Up-regulated or higher (184):
AASS, PWP1, TAF6, KLK3, CDH7, PGM5, HLA-C, NBR1, AKAP9, RAD50, CREB1, DPM2, VWA7, ADRA1A, FGA, AKAP8L, MLNR, CHST2, CCDC6, SOWAHC, GZMA, KLK13, ACSF2, CCL25, APMAP,
PMEPA1, GLUD1, NPR2, SNCA, CPLX2, HSPB1, MTMR7, ABCA5, HIGD1B, HAVCR1, REG1CP, RTCB, CNTNAP2, AP2S1, ABRAXAS2, CDC40, CCNT2, ANKRD17, C6orf62, DNAAF2, CASP10, IFT22, BBS4, HCFC2, IVNS1ABP,
MAGEB2, HLA-DRA, DICER1, GPC1, NPAS2, PTPRF, TMEM230, UTP14A, SSBP2, TAF1A, IPO13, HTATSF1, ELF5, DYNC1LI1, CCDC59, FGF6, MATR3, PTPRJ, IGHM, EDEM3, CTBP1, BTN3A3, CELP, CLASP2, MAP1A,
NPM1, SPR, DPYSL3, DSTNP2, CCL17, GP5, RPL7, ECH1, MPIG6B, ESR1, C11orf71, DNAJC9, HOPX, BAP1, CD44, HNF4G, SLC35A1, LOXL3, CCNC, MARS1, OSGIN1, FRY, CDC14B, CHML, ZNF250,
CPA2, ARG2, APOO, NABP1, HIGD2A, CACNA1D, DYRK1B, EDA, CYP46A1, GM2A, LY75, MT1G, IL16, FOXF1, COL6A1, XPO7, MEIS3P1, SUB1, SLC16A2, PRCP, CALD1, GTF2E2, RAB11FIP2, FOXC2, NARS2,
GARRE1, GPAA1, CFH, DTNA, TAOK2, ARHGAP28, CENPF, CACNA1B, MAP2K2, ANXA4, RPL28, CSTF2T, DPEP1, IGFBP1, CSF3R, POU5F1P4, BBX, ELP4, SULT1E1, AMDHD2, RBMS1, MAP2K5, DCN, PPP1CC, NNT,
TMEM106C, MSX1, GPR107, HFE, PHGDH, NCR3, FUT3, COX7C, UBE2C, PSMA2, BTD, MAP3K7, CEP104, COL6A3, DCTD, DYSF, RPAIN, EEF1E1, KLC2, PTMA, RPL23AP32, PBX1, KLHDC8A, GUCA1B, PLPBP,
ANGPTL2, CXCL13, BAHCC1, FRS2, NPTN, DSN1, EGF, HSP90B1, MBNL1

Down-regulated or lower (195):
FMO5 PPAT CASKIN2 BMAL1 ARL3 TSPAN4 CLN3 ADO ABHD6 AKAP1 ABI1 COPB2 GNPTAB GUK1 GNG5 ADAM23 DBR1 CHD3 AHR FMO2 ELK4 HEXIM1 CD9 ATP6V1D HSPA1A
GNB1 ACOT7 CLEC1B H2BC8 THAP11 COIL DVL2 STAT5B PIN1 CYP2C9 CRYBB1 HFE FBXO11 DST EFNA4 BMP1 EGFR PLSCR1 HAND2 FOXK2 CLDN18 HNRNPH2 ARMH3 BRCA2 ACTL7A
GNL3L EPHB1 GABBR2 CEP97 GNPAT BLMH CALM3 ALX3 GRM1 CASP7 ADAM5 NGRN DSP ADAR IQGAP1 CD4 HSD17B12 AKAP10 ANXA9 NPEPL1 CCPG1 GDPD5 FLT1 ALDH6A1 ATRN
CRK ELF4 RAD9A RXYLT1 AJAP1 CYB5B MVB12B DCK RPL39L ADCK2 ATF6 PCM1 DPH5 COMT B3GALT1 EVA1B PLS1 RETREG1 CRY1 BID CST1 AAK1 ABHD2 GNA11 HRH4
IFRD2 DCAF6 HESX1 STXBP2 BLNK C11orf58 BNIP3L BACE2 BCLAF1 BNC2 CCL19 SKIC2 AMACR ADAM3A CSTF1 COX8A CDC14A ALOX5 PTPRK PTK2 ALDH9A1 RETREG2 CREM BLOC1S1 AKAP9
SATB1 FUBP1 CUL3 GTF2H2B CENPC PAICS KIF14 ALDOA ARL1 ASGR2 CLDN11 APOOL EML3 EED HAP1 CARMIL1 FGFR1 TMEM267 PCLAF INTS15 FOXO1 MISP ATXN7L1 CTAG2 GABPB1-IT1
KIT FIS1 BBLN ADAMTS2 CDC16 CD84 BHLHE40 DMAC2 SGF29 ADAMTS9 FGFR3 RAB31 UTP25 ADH5 LRIT1 RFX5 CACTIN ACKR1 SPAG7 SLC25A14 CLEC2B TOR1A RAI14 ARID5B DIO3
APOA1 CRISP3 HMGCS1 AP2S1 DEGS1 PLEKHH3 CANT1 APOC4 CHRNA5 STX4 CCDC85B CENPS ETF1 HLA-DRB6 CNOT4 HBQ1 XBP1 GPAA1 ARFIP1 FLAD1
